# CPC016 A375 6H-cucurbitacin i-10.0

Organism: Homo sapiens
Source: Enrichr library LINCS L1000 Chem Pert
Set type: genes differentially expressed after treatment with a drug or compound
Resource: https://clue.io/

Up-regulated or higher (116):
- FOXRED2 (FAD dependent oxidoreductase domain containing 2)
- FAM174C (family with sequence similarity 174 member C)
- MAIP1 (matrix AAA peptidase interacting protein 1)
- CTF1 (cardiotrophin 1)
- HSPB1 (heat shock protein family B (small) member 1)
- SMNDC1 (survival motor neuron domain containing 1)
- ADH5 (alcohol dehydrogenase 5 (class III), chi polypeptide)
- HOMER2 (homer scaffold protein 2)
- ELF5 (E74 like ETS transcription factor 5)
- FAM13B (family with sequence similarity 13 member B)
- STXBP2 (syntaxin binding protein 2)
- EZH2 (enhancer of zeste 2 polycomb repressive complex 2 subunit)
- FBXL12 (F-box and leucine rich repeat protein 12)
- CCL25 (C-C motif chemokine ligand 25)
- COL8A2 (collagen type VIII alpha 2 chain)
- DSG2 (desmoglein 2)
- FNBP1 (formin binding protein 1)
- SQOR (sulfide quinone oxidoreductase)
- UBQLN2 (ubiquilin 2)
- APOE (apolipoprotein E)
- NR0B2 (nuclear receptor subfamily 0 group B member 2)
- RAD50 (RAD50 double strand break repair protein)
- RHOV (ras homolog family member V)
- PTK2B (protein tyrosine kinase 2 beta)
- GZMA (granzyme A)
- PRCP (prolylcarboxypeptidase)
- UBE2C (ubiquitin conjugating enzyme E2 C)
- ATP2B3 (ATPase plasma membrane Ca2+ transporting 3)
- HSD17B11 (hydroxysteroid 17-beta dehydrogenase 11)
- ANXA4 (annexin A4)
- RNF167 (ring finger protein 167)
- DICER1 (dicer 1, ribonuclease III)
- HCFC2 (host cell factor C2)
- REG1CP (regenerating family member 1 gamma, pseudogene)
- CCND2 (cyclin D2)
- TAF1A (TATA-box binding protein associated factor, RNA polymerase I subunit A)
- GLP2R (glucagon like peptide 2 receptor)
- CYLD (CYLD lysine 63 deubiquitinase)
- SIRT3 (sirtuin 3)
- CBLL1 (Cbl proto-oncogene like 1)
- PAGR1 (PAXIP1 associated glutamate rich protein 1)
- INKA2 (inka box actin regulator 2)
- CHD8 (chromodomain helicase DNA binding protein 8)
- SYNGR3 (synaptogyrin 3)
- ABCA5 (ATP binding cassette subfamily A member 5)
- HEMK1 (HemK methyltransferase 1, mitochondrial release factors N(5)-glutamine)
- COPZ2 (coat protein complex I subunit zeta 2)
- NR0B1 (nuclear receptor subfamily 0 group B member 1)
- ARID5B (AT-rich interaction domain 5B)
- CACNG5 (calcium voltage-gated channel auxiliary subunit gamma 5)
- JPT2 (Jupiter microtubule associated homolog 2)
- IRS4 (insulin receptor substrate 4)
- CA14 (carbonic anhydrase 14)
- IGHM (immunoglobulin heavy constant mu)
- KIF5C (kinesin family member 5C)
- EI24 (EI24 autophagy associated transmembrane protein)
- DYRK2 (dual specificity tyrosine phosphorylation regulated kinase 2)
- H2BC4 (H2B clustered histone 4)
- BAP1 (BRCA1 associated deubiquitinase 1)
- AQP1 (aquaporin 1 (Colton blood group))
- HSP90B1 (heat shock protein 90 beta family member 1)
- ATP11A (ATPase phospholipid transporting 11A)
- KLHL21 (kelch like family member 21)
- SMC1A (structural maintenance of chromosomes 1A)
- CDH3 (cadherin 3)
- CT62 (cancer/testis associated 62)
- CTBP1 (C-terminal binding protein 1)
- BSPRY (B-box and SPRY domain containing)
- MNAT1 (MNAT1 component of CDK activating kinase)
- KRT10 (keratin 10)
- GPR107 (G protein-coupled receptor 107)
- DNAAF2 (dynein axonemal assembly factor 2)
- BCLAF1 (BCL2 associated transcription factor 1)
- ZNF586 (zinc finger protein 586)
- ARHGEF10 (Rho guanine nucleotide exchange factor 10)
- HNF4G (hepatocyte nuclear factor 4 gamma)
- C11orf71 (chromosome 11 open reading frame 71)
- CALM3 (calmodulin 3)
- ATG13 (autophagy related 13)
- CD44 (CD44 molecule (IN blood group))
- COQ8B (coenzyme Q8B)
- CCDC59 (coiled-coil domain containing 59)
- ZNF512B (zinc finger protein 512B)
- C5 (complement C5)
- HSPH1 (heat shock protein family H (Hsp110) member 1)
- TLCD3A (TLC domain containing 3A)
- SORBS3 (sorbin and SH3 domain containing 3)
- NUSAP1 (nucleolar and spindle associated protein 1)
- SYK (spleen associated tyrosine kinase)
- AP2S1 (adaptor related protein complex 2 subunit sigma 1)
- DCUN1D4 (defective in cullin neddylation 1 domain containing 4)
- SZRD1 (SUZ RNA binding domain containing 1)
- LAP3 (leucine aminopeptidase 3)
- C1orf116 (chromosome 1 open reading frame 116)
- TCERG1 (transcription elongation regulator 1)
- HDGFL3 (HDGF like 3)
- ANP32E (acidic nuclear phosphoprotein 32 family member E)
- DDX23 (DEAD-box helicase 23)
- CCR9 (C-C motif chemokine receptor 9)
- P4HA2 (prolyl 4-hydroxylase subunit alpha 2)
- TGFB2 (transforming growth factor beta 2)
- BATF (basic leucine zipper ATF-like transcription factor)
- DGCR11 (DiGeorge syndrome critical region gene 11)
- PHGDH (phosphoglycerate dehydrogenase)
- NREP (neuronal regeneration related protein)
- ZC3H7B (zinc finger CCCH-type containing 7B)
- FERRY3 (FERRY endosomal RAB5 effector complex subunit 3)
- FOXC2 (forkhead box C2)
- ASRGL1 (asparaginase and isoaspartyl peptidase 1)
- MPC2 (mitochondrial pyruvate carrier 2)
- UTP14A (UTP14A small subunit processome component)
- ODR4 (odr-4 GPCR localization factor homolog)
- MAP2K5 (mitogen-activated protein kinase kinase 5)
- CACNG4 (calcium voltage-gated channel auxiliary subunit gamma 4)
- CCKBR (cholecystokinin B receptor)
- BTF3P11 (basic transcription factor 3 pseudogene 11)

Down-regulated or lower (71):
CDC14B BHLHE40 ABCE1 MARCKS PYY ANGPT2 ANK2 HLA-DRA APMAP KLHL22 P2RY2 TAF6 ENPP1 NUBP2 RUVBL1 ADCY9 NEU2 NPAS2 CASP10 COPZ1 IFT122 CARD10 ARTN DRD2 CDK10
EBP LDHC ETAA1 COX7C BCKDHB CYLD SKP1 EYA2 APOA1 ID4 RBCK1 ARHGEF17 GPRASP3 COPB2 LINC01565 BDH1 CHN2 PPP2R5D KAZALD1 COPS8 LIG3 MAPKAPK2 SRCAP LGR5 STAT3
ABCF2 ASF1A GJD2 HLA-DMA B4GALT7 ADAM17 TLE6 ABCC8 PUF60 CLUL1 ALOX5AP POP4 JMJD7 CHEK2 AKR1A1 IDH3A P2RY14 H2BC8 AKIRIN2-AS1 PDLIM1 COPS7B
